# LJP006 SKBR3 24H-ZSTK-474-10

Organism: Homo sapiens
Source: Enrichr library LINCS L1000 Chem Pert
Set type: genes differentially expressed after treatment with a drug or compound
Resource: https://clue.io/

Up-regulated or higher (84):
EFNA1 SPDEF RTN2 FOXO3 EXOC1 MLPH CLDN4 DAPK1 SAT1 KAT6B KRT18 NEAT1 VNN1 IFITM1 GALNT7 TMC5 FXR1 FAS ZNF277 MAGEA3 NCK2 MAFF EIF3D MYRF ELF3
HBP1 SAMSN1 MTUS1 CDKN1B PTPN2 RAP1GAP BNIP3L IRS2 CTSL TNNT1 CEACAM6 CDH11 MAGEA6 SDC4 CPD TFPI2 CLDN10 SECISBP2L S100P MGLL AGR2 WNT5A CYTH1 MYO1D RCBTB2
ABCC3 PDZK1IP1 GRB7 PACSIN3 PLEKHA5 NBR1 ABCG1 RGS10 CDC42BPA ERBB3 CD55 PHF3 KRT19 ITPR3 MVP GCC2 GOLM1 EEF1A2 PAEP CIRBP IGBP1 SRGN PNMA2 DNAJC12 LCN2
F13A1 PTPN12 EIF4B CITED2 MXI1 REEP5 LXN GPATCH8 VCAN

Down-regulated or lower (118):
- ABAT (4-aminobutyrate aminotransferase)
- ACAT2 (acetyl-CoA acetyltransferase 2)
- ACSL4 (acyl-CoA synthetase long chain family member 4)
- AKIRIN1 (akirin 1)
- AKR1B10 (aldo-keto reductase family 1 member B10)
- AMD1 (adenosylmethionine decarboxylase 1)
- ANP32E (acidic nuclear phosphoprotein 32 family member E)
- ATAD2 (ATPase family AAA domain containing 2)
- ATP6V0E2 (ATPase H+ transporting V0 subunit e2)
- BAG3 (BAG cochaperone 3)
- BIRC5 (baculoviral IAP repeat containing 5)
- C1QBP (complement C1q binding protein)
- CALML3 (calmodulin like 3)
- CCL2 (C-C motif chemokine ligand 2)
- CCNA2 (cyclin A2)
- CCND3 (cyclin D3)
- CCNE2 (cyclin E2)
- CDC20 (cell division cycle 20)
- CDC25A (cell division cycle 25A)
- CDC42 (cell division cycle 42)
- CDC6 (cell division cycle 6)
- CDK1 (cyclin dependent kinase 1)
- CDKN3 (cyclin dependent kinase inhibitor 3)
- CENPA (centromere protein A)
- CENPU (centromere protein U)
- CKS2 (CDC28 protein kinase regulatory subunit 2)
- CTPS1 (CTP synthase 1)
- CXCL9 (C-X-C motif chemokine ligand 9)
- CYCS (cytochrome c, somatic)
- CYP1B1 (cytochrome P450 family 1 subfamily B member 1)
- CYP4B1 (cytochrome P450 family 4 subfamily B member 1)
- DCK (deoxycytidine kinase)
- DCXR (dicarbonyl and L-xylulose reductase)
- DDX39A (DExD-box helicase 39A)
- DHCR7 (7-dehydrocholesterol reductase)
- EBP (EBP cholestenol delta-isomerase)
- FABP1 (fatty acid binding protein 1)
- FABP5 (fatty acid binding protein 5)
- FABP7 (fatty acid binding protein 7)
- FRZB (frizzled related protein)
- GGH (gamma-glutamyl hydrolase)
- GINS1 (GINS complex subunit 1)
- GNAS (GNAS complex locus)
- GPC3 (glypican 3)
- GPX3 (glutathione peroxidase 3)
- HACD2 (3-hydroxyacyl-CoA dehydratase 2)
- HACD3 (3-hydroxyacyl-CoA dehydratase 3)
- HLA-DQA1 (major histocompatibility complex, class II, DQ alpha 1)
- HMGCS1 (3-hydroxy-3-methylglutaryl-CoA synthase 1)
- HNRNPAB (heterogeneous nuclear ribonucleoprotein A/B)
- HSPA1A (heat shock protein family A (Hsp70) member 1A)
- ICMT (isoprenylcysteine carboxyl methyltransferase)
- IDI1 (isopentenyl-diphosphate delta isomerase 1)
- IL1RN (interleukin 1 receptor antagonist)
- INSIG1 (insulin induced gene 1)
- KANK1 (KN motif and ankyrin repeat domains 1)
- KIF20A (kinesin family member 20A)
- KPNA2 (karyopherin subunit alpha 2)
- KRT13 (keratin 13)
- KRT14 (keratin 14)
- KRT15 (keratin 15)
- KRT5 (keratin 5)
- KRT6A (keratin 6A)
- KRT6B (keratin 6B)
- LYZ (lysozyme)
- MAD2L1 (mitotic arrest deficient 2 like 1)
- MCM10 (minichromosome maintenance 10 replication initiation factor)
- MCM4 (minichromosome maintenance complex component 4)
- MYBL2 (MYB proto-oncogene like 2)
- NPTX2 (neuronal pentraxin 2)
- PARP2 (poly(ADP-ribose) polymerase 2)
- PBK (PDZ binding kinase)
- PCCB (propionyl-CoA carboxylase subunit beta)
- PCDH9 (protocadherin 9)
- PCOLCE2 (procollagen C-endopeptidase enhancer 2)
- PDE8B (phosphodiesterase 8B)
- PEG10 (paternally expressed 10)
- PI3 (peptidase inhibitor 3)
- PLK1 (polo like kinase 1)
- PLOD2 (procollagen-lysine,2-oxoglutarate 5-dioxygenase 2)
- PNP (purine nucleoside phosphorylase)
- PPIC (peptidylprolyl isomerase C)
- PRC1 (protein regulator of cytokinesis 1)
- PTGDS (prostaglandin D2 synthase)
- PTTG1 (PTTG1 regulator of sister chromatid separation, securin)
- RAB5IF (RAB5 interacting factor)
- RPN2 (ribophorin II)
- RRM2 (ribonucleotide reductase regulatory subunit M2)
- S100A2 (S100 calcium binding protein A2)
- SCD (stearoyl-CoA desaturase)
- SDC2 (syndecan 2)
- SFN (stratifin)
- SKP2 (S-phase kinase associated protein 2)
- SLC15A2 (solute carrier family 15 member 2)
- SLC7A5 (solute carrier family 7 member 5)
- SLC7A6 (solute carrier family 7 member 6)
- SNRPA1 (small nuclear ribonucleoprotein polypeptide A')
- SORBS1 (sorbin and SH3 domain containing 1)
- SPRR1A (small proline rich protein 1A)
- SRM (spermidine synthase)
- SRPRB (SRP receptor subunit beta)
- STMN1 (stathmin 1)
- TCL1A (TCL1 family AKT coactivator A)
- TGFBI (transforming growth factor beta induced)
- TMEM45A (transmembrane protein 45A)
- TMEM97 (transmembrane protein 97)
- TMPO (thymopoietin)
- TNS1 (tensin 1)
- TPSAB1 (tryptase alpha/beta 1)
- TPSB2 (tryptase beta 2)
- TPX2 (TPX2 microtubule nucleation factor)
- TRA2B (transformer 2 beta homolog)
- TRIP13 (thyroid hormone receptor interactor 13)
- TSPYL5 (TSPY like 5)
- TUBG1 (tubulin gamma 1)
- UBE2S (ubiquitin conjugating enzyme E2 S)
- UCHL1 (ubiquitin C-terminal hydrolase L1)
- ZWINT (ZW10 interacting kinetochore protein)
